Gene set: CPC014 ASC 24H-BRD-U64289953-10.0
Species: Homo sapiens
Database: Enrichr library LINCS L1000 Chem Pert
Set type: genes differentially expressed after treatment with a drug or compound
Resource: https://clue.io/

Up-regulated or higher (39):
ACOX1 ADAM23 AHCYL2 ANAPC5 ANK1 APOA1 APOE APOOL CCND2 CDK2 CIZ1 CLPTM1 CLTA COPS8 DNTTIP2 DSG2 DUSP14 EDEM2 EIF4B EIF5 EP400 GUF1 INHBE KLHL27 LHX1
MOCS2 NOX4 NPR2 OGFRL1 P4HA2 PPP1CA PSMG1 PVR SMC1A SNX7 SPP1 SPTAN1 TAF1A TBC1D1

Down-regulated or lower (46):
- REEP4 (receptor accessory protein 4)
- TMEM109 (transmembrane protein 109)
- WASHC3 (WASH complex subunit 3)
- DHDDS (dehydrodolichyl diphosphate synthase subunit)
- RREB1 (ras responsive element binding protein 1)
- ARHGAP35 (Rho GTPase activating protein 35)
- CDK19 (cyclin dependent kinase 19)
- RPL18 (ribosomal protein L18)
- LOC220594
- REX1BD (required for excision 1-B domain containing)
- DAXX (death domain associated protein)
- YJU2 (YJU2 splicing factor homolog)
- ITGA6 (integrin subunit alpha 6)
- ACTR5 (actin related protein 5)
- CEP135 (centrosomal protein 135)
- APEH (acylaminoacyl-peptide hydrolase)
- CYP51A1 (cytochrome P450 family 51 subfamily A member 1)
- LIMCH1 (LIM and calponin homology domains 1)
- KLHL26 (kelch like family member 26)
- NPEPL1 (aminopeptidase like 1)
- FBXL12 (F-box and leucine rich repeat protein 12)
- SOX11 (SRY-box transcription factor 11)
- GRAMD1C (GRAM domain containing 1C)
- EIF3M (eukaryotic translation initiation factor 3 subunit M)
- ALOX5AP (arachidonate 5-lipoxygenase activating protein)
- ALDH9A1 (aldehyde dehydrogenase 9 family member A1)
- BAD (BCL2 associated agonist of cell death)
- UTP25 (UTP25 small subunit processome component)
- RPA1 (replication protein A1)
- WSB2 (WD repeat and SOCS box containing 2)
- TIMM17B (translocase of inner mitochondrial membrane 17B)
- ADSS2 (adenylosuccinate synthase 2)
- OGT (O-linked N-acetylglucosamine (GlcNAc) transferase)
- ITGA5 (integrin subunit alpha 5)
- CDKN2D (cyclin dependent kinase inhibitor 2D)
- CD86 (CD86 molecule)
- MYL9 (myosin light chain 9)
- HBB (hemoglobin subunit beta)
- GRK3 (G protein-coupled receptor kinase 3)
- DSP (desmoplakin)
- CDC23 (cell division cycle 23)
- ATXN7L1 (ataxin 7 like 1)
- ELK4 (ETS transcription factor ELK4)
- ABCG1 (ATP binding cassette subfamily G member 1)
- PLXNA1 (plexin A1)
- LSR (lipolysis stimulated lipoprotein receptor)
